Organism: Homo sapiens
Source: Enrichr library LINCS L1000 Chem Pert
Set type: genes differentially expressed after treatment with a drug or compound
Resource: https://clue.io/

Up-regulated or higher (31):
- ADRA1A (adrenoceptor alpha 1A)
- ATOSB (atos homolog B)
- B9D2 (B9 domain containing 2)
- BAZ2A (bromodomain adjacent to zinc finger domain 2A)
- BRAP (BRCA1 associated protein)
- BTF3P11 (basic transcription factor 3 pseudogene 11)
- DMWD (DM1 locus, WD repeat containing)
- FAM174B (family with sequence similarity 174 member B)
- GINS3 (GINS complex subunit 3)
- HSPA1L (heat shock protein family A (Hsp70) member 1 like)
- IFNGR1 (interferon gamma receptor 1)
- LMX1B (LIM homeobox transcription factor 1 beta)
- MELK (maternal embryonic leucine zipper kinase)
- NFX1 (nuclear transcription factor, X-box binding 1)
- NR0B1 (nuclear receptor subfamily 0 group B member 1)
- NR0B2 (nuclear receptor subfamily 0 group B member 2)
- NR2E3 (nuclear receptor subfamily 2 group E member 3)
- OSM (oncostatin M)
- PID1 (phosphotyrosine interaction domain containing 1)
- PIGF (phosphatidylinositol glycan anchor biosynthesis class F)
- PPFIBP2 (PPFIB scaffold protein 2)
- PPIA (peptidylprolyl isomerase A)
- PRDM16 (PR/SET domain 16)
- PTPRC (protein tyrosine phosphatase receptor type C)
- PVR (PVR cell adhesion molecule)
- SHTN1 (shootin 1)
- ST8SIA3 (ST8 alpha-N-acetyl-neuraminide alpha-2,8-sialyltransferase 3)
- TBPL1 (TATA-box binding protein like 1)
- TFCP2 (transcription factor CP2)
- TM4SF1 (transmembrane 4 L six family member 1)
- YIPF1 (Yip1 domain family member 1)

Down-regulated or lower (27):
- ACSBG1 (acyl-CoA synthetase bubblegum family member 1)
- APOC1 (apolipoprotein C1)
- ASS1 (argininosuccinate synthase 1)
- BET1 (Bet1 golgi vesicular membrane trafficking protein)
- CACNB1 (calcium voltage-gated channel auxiliary subunit beta 1)
- CAPNS1 (calpain small subunit 1)
- CAPRIN1 (cell cycle associated protein 1)
- CCL5 (C-C motif chemokine ligand 5)
- CCNC (cyclin C)
- CFAP410 (cilia and flagella associated protein 410)
- CHD7 (chromodomain helicase DNA binding protein 7)
- CLN5 (CLN5 lysosomal BMP synthase)
- CYB5B (cytochrome b5 type B)
- DCP1A (decapping mRNA 1A)
- DENR (density regulated re-initiation and release factor)
- DMPK (DM1 protein kinase)
- FMO2 (flavin containing dimethylaniline monoxygenase 2)
- GYS1 (glycogen synthase 1)
- HNRNPH2 (heterogeneous nuclear ribonucleoprotein H2)
- KAZALD1 (Kazal type serine peptidase inhibitor domain 1)
- MAPKAPK5 (MAPK activated protein kinase 5)
- MTERF3 (mitochondrial transcription termination factor 3)
- NOS3 (nitric oxide synthase 3)
- NOSIP (nitric oxide synthase interacting protein)
- RECK (reversion inducing cysteine rich protein with kazal motifs)
- STX4 (syntaxin 4)
- TRAPPC3 (trafficking protein particle complex subunit 3)

Gene set: CPC019 PC3 6H-BRD-K30849099-10.0
